Organism: Rattus norvegicus
Source: Enrichr library DrugMatrix
Set type: genes differentially expressed in rat or human cells and tissues after a compound
Resource: https://ntp.niehs.nih.gov/drugmatrix/

Up-regulated or higher (285):
Map1a, Ypel3, Ppp2ca, Pcsk7, Apoo, Psme4, Ckm, Ybx3, Selenop, Tnni3, Atp5mc1, Cryab, Kmt5a, Vwf, Snw1, Gpcpd1, Sdhb, Slco2b1, Slc2a4, LOC690109, Ubr4, Lmcd1, Myl3, Egln1, Pnpla2,
Ldhb, Lamp1, Lrp1, Pdk1, Zfp36l2, Srrm2, Plec, Acat1, Col4a1, RT1-Da, Ccl5, Sts, Atp5mc3, Mrpl16, Son, Clic5, Gatad2b, Ptp4a3, Tpm1, Sparcl1, Cox7b, Tpd52l1, Dgat2, Araf, Tbc1d9b,
Fth1, Hspb7, Lamb2, Hmga2, Irf7, Mlip, Usp28, Ramp2, Baat, Cnppd1, Tcf4, Cavin1, Ngdn, Cd74, Vdac2, Sorbs2, Pcca, Tnni3k, Dock9, Inpp5a, Nploc4, Sorbs1, Psmc5, Cavin2, Slc25a20,
Tmed9, Napa, Zfp469, Irf9, Immt, Cpt1a, Clic4, Echs1, Nr1d2, Acads, Uqcc1, Rbm39, Pcmtd2, Kmt2c, Klf9, Sec31a, Sdhd, Herpud1, Golga4, Nnt, Ccni, Ppp1ca, Pik3ip1, Cstb, Usp2,
Fech, Ppfibp1, Rai14, Slc6a8, Eif4ebp1, Rmnd5a, Ak3, Uqcrh, Nptn, Tjp1, G3bp2, Rhoa, Arhgap21, Ppp1cb, Aldh6a1, Cs, Cpt2, Jup, Slc25a4, Bhlhe41, Mybpc3, Slpi, Trak2, Hipk2, Clk4,
Fhl1, Dhrs11, Ogt, Plcg1, Mmrn2, Pfdn1, Akt2, Inha, Ptpn11, Hand1, Pola2, Asic3, Stmp1, Arl6ip5, Dsp, Gstp1, Atosb, Map2k5, Hopx, Myh9, Mylk3, LOC100125365, Micos10, Phospho1, Pdrg1,
Ezr, Cidea, Maf1, Adra1b, Akt1, Pdk4, Csrp3, Rexo4, Cipc, C1qb, Pde4dip, Cd36, Fat1, Mgp, Mllt6, Ucp2, Crat, Glul, Ppp1r18, Slc48a1, Rab11b, R3hdm2, Bsg, Actn2, Cav1,
Hcfc1r1, Clcn1, Tmem50b, Arid2, Coa5, Srsf5, Tep1, Clu, Dram2, Itm2c, Lrg1, Bag3, Snx33, Chst10, Septin4, Hectd1, Tcp11l2, Ep300, Fxr2, Mrpl14, Acacb, Retsat, Ctbp1, RT1-DMb, Gpihbp1,
Atp5mc2, Rpl29, Ciapin1, Prph, Numa1, Ndrg4, Kdelr1, Baiap2, Alpk3, Adgre5, Pkig, Snx3, Hprt1, Atp5f1d, Ltbp4, Mtmr6, Oxa1l, Acadl, Shank3, Tns1, Ctdsp1, S100a1, Clic2, Ivns1abp, Cisd1,
Sert1, Smad5, Fhl2, Tmem65, Plcd1, Banf1, C1qc, Pip5k1c, Tcea3, Mavs, Got2, Acox1, Unc5a, Nr0b2, Cyp4b1, Tsen34, Slc4a3, Sesn1, Arl8b, Msrb1, Rpl10a, Idh3g, Ctsf, Atp5po, Pts,
Adamtsl4, Mag, St3gal5, Bzw2, Pdk2, Anp32e, Nptxr, Tln1, Git1, Pabir1, Vegfb, Larp4b, Itgb1, Serping1, Kmt2b, Nisch, Trim28, Mapk8ip1, Ehd2, Chrna1, Chkb, Txnip, Pln, Obscn, Mgat3,
Sptbn1, Kcnt1, Cpeb4, Mapt, Rock2, Serf2, Rere, Ndufs2, Rcan2, Nedd4

Down-regulated or lower (315):
Irf2bpl, Dnajc15, Btg2, Slc4a1ap, Atp6v1a, Selenoh, St3gal6, Sparc, Btbd1, Fam98a, Use1, Popdc2, Gadd45gip1, Ppa1, Kank1, Igfbp3, Rpl6, Phb2, Npm1, Commd8, Tsc22d4, Hrc, Klf4, Calm2, Sln,
Alas2, Tpt1, Tceal9, Card19, Sod1, Ntmt1, Furin, Ndufb5, Sox18, Galnt2, Stt3b, Qki, Vim, Abra, Fh, Rpl32, Acsl3, Pdgfa, Hnrnpk, Zfp36, Rpl10, Rps17, Psma2, Serbp1, RGD1563521,
Mrpl27, Pgap6, Uqcc2, Gsta2, Paqr6, Marcks, Rnf139, Ttn, Eef1g, Acadvl, Ndufv2, Sec11a, Macrod1, Mrpl28, Uba2, Rrad, Acta1, Phlda1, Dynll1, Cpne3, Mxd4, Mpc1, Rhoc, Sh3bgr, Wdr1,
Itgb1bp2, Alas1, Sdf4, Exosc4, Zeb1, Gnb1, Rnpep, Klhl41, Kcna2, Txn1, Adora3, Cox7a2l, Psmb3, Lum, Il6st, Aqp7, Psma4, Loxl1, Mmp2, Ahdc1, Eef1b2, Raly, Postn, Tpm4, Sub1,
Flna, Timm8a1, Rps3a, Cops9, Ube2b, Pklr, Ttc19, Rps20, Ccdc80, Smim7, Stmn1, Mfn1, Tln2, Glod5, Cnn3, Cox6a2, Anxa5, Tpm2, Dyrk2, Gclm, Fblim1, Fam120a, Snrnp27, Gpr21, Htra3,
Tmem11, Tle5, Mrpl11, Ywhah, Nid2, Spink8, Pacsin2, Uqcrc2, Acaa2, Actr10, Cavin3, Hmgn1, Rps10, Prps1, Rbm8a, Mfn2, Pcolce, Tbca, Atp5f1c, Cpd, Mef2a, Vegfa, Urod, Tagln2, Apoe,
Retreg1, Bola1, Penk, S100a13, Cxxc5, Acot13, Rps11, Xpo7, Cfl1, Nedd8, Fos, Mmp14, Timm21, Gfm1, Btf3, Gpc1, Mrpl18, Cdc50a, Tmod3, Grpel1, Tspan3, Serpinh1, Mrps30, Habp4, Mcrip2,
Mtarc2, Tfrc, Atp2b1, Prdx2, Ddi2, Ltap1, Ndufa5, Hrg, Tmem222, Nlgn2, Tacr1, Plpp3, Cox8b, Ifrd1, Ppargc1a, Mfap5, Mrps31, RGD1564906, Mrps24, Ddc, Ibsp, Slc38a2, Apln, Mrfap1, Gipc2,
Fabp1, Rab11a, Psma6, Ier2, Tmem82, Ugp2, Cycs, Hspa5, Tcp1, Kti12, Psmd6, Ndufb8, Eif5, Psme1, Rps6, Hspb3, Atp5pb, H1f0, Msl2, Psma5, Ndufb10, Igfbp5, S100a4, Inhbe, Fahd2a,
Gask1b, Ndufb7, Churc1, G0s2, Akr1a1, Tmem263, Nomo1, Mrps35, Anxa1, Dmac1, Ddx6, Rbpms2, Hccs, Mrpl42, Get4, Acyp1, Dot1l, Fyttd1, Rxrg, Fbxw5, Coq3, Myadm, Tmem14c, Bcas2, Nexn,
Fam162a, Kdelr2, Dstn, Ndufa10l1, Tppp3, Pecr, Pdia3, Timm23, Snrpel1, Bmal1, Adamts1, Nme2, Acsl1, Ndufa3, Acta2, Rps19, Tmem50a, Depp1, Rpl12, Pmvk, Cox14, Jtb, Hspe1, Pacc1, Rrp7a,
Rack1, Rpl23, Gda, Mrpl45, Rps8, Nsa2, Rpl39, Pgam1, Xirp1, Cacna2d1, Plaat3, Sulf2, Pole4, Timm17a, Bzw1, Ctnnbl1, Bpnt1, Tmem38a, Samm50, Atf3, Trappc2l, Nrep, Selenof, Atp1b1, Pla2g5,
Pgk1, Cdc42, Rd3l, Dync1i2, Ccdc47, Tubb4b, Eln, Cd63, Chchd3, Psme2, Cd1d1, Coq7, Suclg1, Hadhb, Ppp1r3c

Gene list: Furan-24 mg/kg in Corn Oil-Rat-Heart-3d
